# Genes Up-Regulated In Expression In VUB01 Vs VUB03 hESCs GSE7179

Organism: Homo sapiens
Source: Enrichr library HDSigDB Human 2021
Set type: gene signatures collected for Huntington's disease research
Resource: https://www.hdinhd.org/

Genes (105):
- ABCB6 (ATP binding cassette subfamily B member 6 (LAN blood group))
- ACAA2 (acetyl-CoA acyltransferase 2)
- ALDH7A1 (aldehyde dehydrogenase 7 family member A1)
- ANKEF1 (ankyrin repeat and EF-hand domain containing 1)
- ANKLE1 (ankyrin repeat and LEM domain containing 1)
- ARG2 (arginase 2)
- BICD2 (BICD cargo adaptor 2)
- CCHCR1 (coiled-coil alpha-helical rod protein 1)
- CHCHD2 (coiled-coil-helix-coiled-coil-helix domain containing 2)
- CHCHD2P9 (coiled-coil-helix-coiled-coil-helix domain containing 2 pseudogene 9)
- CHURC1 (churchill domain containing 1)
- CLK4 (CDC like kinase 4)
- COA7 (cytochrome c oxidase assembly factor 7)
- CUTALP (cutA divalent cation tolerance like, pseudogene)
- DDB2 (damage specific DNA binding protein 2)
- DDX17 (DEAD-box helicase 17)
- DDX3Y (DEAD-box helicase 3 Y-linked)
- DHRS7B (dehydrogenase/reductase 7B)
- DHX9 (DExH-box helicase 9)
- DNAJC21 (DnaJ heat shock protein family (Hsp40) member C21)
- DPF2 (double PHD fingers 2)
- DYNC1LI2 (dynein cytoplasmic 1 light intermediate chain 2)
- EIF1AX (eukaryotic translation initiation factor 1A X-linked)
- EIF1AY (eukaryotic translation initiation factor 1A Y-linked)
- EIF5A (eukaryotic translation initiation factor 5A)
- EIF5AL1 (eukaryotic translation initiation factor 5A like 1)
- EPRS1 (glutamyl-prolyl-tRNA synthetase 1)
- FAM117B (family with sequence similarity 117 member B)
- FANCD2 (FA complementation group D2)
- FBXO5 (F-box protein 5)
- FOXN3 (forkhead box N3)
- GGA2 (golgi associated, gamma adaptin ear containing, ARF binding protein 2)
- GRB10 (growth factor receptor bound protein 10)
- GSTT1 (glutathione S-transferase theta 1)
- GUF1 (GTP binding elongation factor GUF1)
- HLA-DRB1 (major histocompatibility complex, class II, DR beta 1)
- HLA-DRB3 (major histocompatibility complex, class II, DR beta 3)
- HLA-DRB4 (major histocompatibility complex, class II, DR beta 4)
- HLA-DRB5 (major histocompatibility complex, class II, DR beta 5)
- ITGB1BP1 (integrin subunit beta 1 binding protein 1)
- KDM5D (lysine demethylase 5D)
- LINS1 (lines homolog 1)
- MARCHF8 (membrane associated ring-CH-type finger 8)
- MIX23 (mitochondrial matrix import factor 23)
- NANP (N-acetylneuraminic acid phosphatase)
- NARF (nuclear prelamin A recognition factor)
- NFATC2IP (nuclear factor of activated T cells 2 interacting protein)
- NIPA1 (NIPA magnesium transporter 1)
- NLGN4X (neuroligin 4 X-linked)
- NLGN4Y (neuroligin 4 Y-linked)
- NLRP2 (NLR family pyrin domain containing 2)
- NLRP7 (NLR family pyrin domain containing 7)
- NRG3 (neuregulin 3)
- OGT (O-linked N-acetylglucosamine (GlcNAc) transferase)
- PDSS2 (decaprenyl diphosphate synthase subunit 2)
- PEG3 (paternally expressed 3)
- PHYKPL (5-phosphohydroxy-L-lysine phospho-lyase)
- PKIB (cAMP-dependent protein kinase inhibitor beta)
- PPP1CB (protein phosphatase 1 catalytic subunit beta)
- PRR14L (proline rich 14 like)
- PSMD5 (proteasome 26S subunit, non-ATPase 5)
- PSPH (phosphoserine phosphatase)
- PTER (phosphotriesterase related)
- PTPRN2 (protein tyrosine phosphatase receptor type N2)
- RAE1 (ribonucleic acid export 1)
- RBM25 (RNA binding motif protein 25)
- RDH13 (retinol dehydrogenase 13)
- RET (ret proto-oncogene)
- RGMB (repulsive guidance molecule BMP co-receptor b)
- RPS4X (ribosomal protein S4 X-linked)
- SEC23B (SEC23 homolog B, COPII component)
- SERINC3 (serine incorporator 3)
- SHANK2 (SH3 and multiple ankyrin repeat domains 2)
- SLC1A6 (solute carrier family 1 member 6)
- SLC36A1 (solute carrier family 36 member 1)
- SRY (sex determining region Y)
- SSX2IP (SSX family member 2 interacting protein)
- THNSL1 (threonine synthase like 1)
- TMEM151B (transmembrane protein 151B)
- TMEM245 (transmembrane protein 245)
- TMTC1 (transmembrane O-mannosyltransferase targeting cadherins 1)
- TOB1 (transducer of ERBB2, 1)
- TRIM45 (tripartite motif containing 45)
- TRIM9 (tripartite motif containing 9)
- TYW5 (tRNA-yW synthesizing protein 5)
- USP31 (ubiquitin specific peptidase 31)
- USP9Y (ubiquitin specific peptidase 9 Y-linked)
- UTY (ubiquitously transcribed tetratricopeptide repeat containing, Y-linked)
- WARS2 (tryptophanyl tRNA synthetase 2, mitochondrial)
- YBEY (ybeY metalloendoribonuclease)
- ZFYVE21 (zinc finger FYVE-type containing 21)
- ZGRF1 (zinc finger GRF-type containing 1)
- ZMYND8 (zinc finger MYND-type containing 8)
- ZNF248 (zinc finger protein 248)
- ZNF354C (zinc finger protein 354C)
- ZNF486 (zinc finger protein 486)
- ZNF506 (zinc finger protein 506)
- ZNF605 (zinc finger protein 605)
- ZNF679 (zinc finger protein 679)
- ZNF722 (zinc finger protein 722)
- ZNF735 (zinc finger protein 735)
- ZNF786 (zinc finger protein 786)
- ZNF878 (zinc finger protein 878)
- ZXDA (zinc finger X-linked duplicated A)
- ZXDB (zinc finger X-linked duplicated B)

Study: GSE7179
